Organism: Homo sapiens
Source: Enrichr library LINCS L1000 Chem Pert
Set type: genes differentially expressed after treatment with a drug or compound
Resource: https://clue.io/

Up-regulated or higher (84):
AP1S2, ASIP, SLCO5A1, PNP, ADIPOR1, MTERF3, ISYNA1, ELK1, TAF1A, CDK10, LAP3, WASHC3, PATJ, COPS8, SRCAP, DCTD, CRH, IPO13, MAP2K2, CYP11A1, TCF21, ZNF816, EPOR, FBXL12, CCKBR,
TCP11L1, TCF20, CORO1A, NOTCH1, MTMR7, ALDH1B1, ACAT2, ECEL1, CCDC86, WSB2, EPB41L1, ADH5, ZNF814, ATP6V0A2, NBR1, GINS2, PKLR, A4GALT, PSMG1, MEIS3P1, ADAM17, ATP2B1, CACNA1D, BCL7C, AP1S1,
GRK6, ARHGAP28, ARHGDIA, ATXN2L, PROS1, RAB3GAP2, MSX1, GADD45A, APOE, IDUA, OGFRL1, CYP39A1, PPP2R5D, ANGEL2, CCND2, CDC14B, DST, GHR, NCR3, APMAP, ZNF813, HLA-DRA, EI24, PRY, EDA,
PAGR1, ABCC6, WNT7A, COPS7B, CD58, TMEM230, ARID1A, CDK13, CCNA1

Down-regulated or lower (109):
TUBB6, DDOST, DNASE2, TRAPPC6A, CDC14B, FOSL1, ASMT, SH3BP5, ADCY1, PHGDH, GLOD4, TSPAN3, NIPSNAP1, BHLHE40, HOMER3, EED, FHL1, LYRM1, GORASP2, SMAD3, CRY2, ADGRE3, HLA-DMA, B3GALT1, CLEC4M,
AGER, CDK5RAP3, PCM1, GABRR2, GRM4, HR44, ATP6V1D, RLBP1, ADD3, LYSET, ACSBG1, DTNB, DMAC2L, ALMS1, DSCC1, KNG1, GABRP, CAPN3, OXCT1, AK2, RFX5, RBM15B, NPRL3, CASP10, EML3,
SLC25A46, FAM120A, CDH10, UBE3C, CYP1A1, FDFT1, DUSP4, NALF2, NUP133, BSPRY, VPS72, GFI1B, HNRNPH2, ANKRD2, BUB1, KIF14, UBE2L6, BLK, LINC00574, COMMD4, JPT2, STAT5B, GNL3L, BCKDK, TCERG1,
DENR, FUBP1, KNL1, TSSK2, LINC01565, CALY, ARHGAP25, ACTR5, ASGR1, C2CD2, BMP5, CD52, TOP2A, GMIP, MMP2, MVB12B, MYL9, CACNG2, BTG3, RUVBL1, EIF2AK1, FKBP1A, IFNA14, IFNA16, AURKA,
ALX3, UTP25, AKT3, S100A13, HNRNPH3, DAXX, EHBP1, RITA1, GAPDH

Gene list: CPC003 PC3 24H-vorinostat-10.0
